Organism: Mus musculus
Source: Enrichr library HDSigDB Mouse 2021
Set type: gene signatures collected for Huntington's disease research
Resource: https://www.hdinhd.org/

Genes (21):
Gja1, Aqp4, Etnppl, Gfap, Slc4a4, Sdc4, Agt, Mgst1, Fgfr3, Ranbp3l, Bmpr1b, Slco1c1, Slc39a12, Gjb6, Gpr37l1, Atp13a4, Acsbg1, Slc25a18, Adgrv1, Prodh, Sfxn5

Gene set: Top 20 Astrocyte-Enriched Genes PMID26060301
Study: PMID:26060301
